Gene list: Cytarabine-487 mg/kg in Saline-Rat-Bone marrow-3d
Species: Rattus norvegicus
Database: Enrichr library DrugMatrix
Set type: genes differentially expressed in rat or human cells and tissues after a compound
Resource: https://ntp.niehs.nih.gov/drugmatrix/

Up-regulated or higher (288):
Abcb10, Adora3, Adrb2, Ahcy, Akt2, Alad, Alas2, Alox15, Als2cl, Amfr, Ankmy2, Ankrd13c, Anp32e, Apeh, Arf5, Arih1, Asns, Asxl1, Atg4b, Atosb, Atp2b1, Atp5f1a, Atp5mc3, Aurkb, Banf1,
Baz1a, Bcas2, Bckdk, Bcl2l13, Bola3, Brd2, Bri3, C1qa, C1qb, C1qc, Ca2, Cbln2, Ccna2, Ccni, Cd1d1, Cd36, Cd48, Cdc25b, Cdc45, Cdk1, Cdr2, Chac1, Chd4, Ciao2a, Clcn1,
Cmpk1, Cnot10, Cnppd1, Cpeb4, Creg1, Cs, Ctbp1, Ctla2a, Cyb5a, Dctpp1, Ddx27, Dennd5a, Dhrs11, Diaph1, Dlgap5, Dnajc9, Dusp7, Dync1li2, Eef1e1, Eif2s2, Emb, Exosc5, F5, Faap24, Fads1,
Fam117a, Fam174a, Fam89b, Farsb, Fcf1, Fcna, Fech, Fgl2, Fhl1, Fn3k, Fth1, G3bp2, Gars1, Gata1, Gch1, Gclm, Gda, Gemin6, Gins1, Glod5, Gp5, Gypc, H1f0, Haus7, Hectd1,
Hemgn, Hipk1, Hk1, Hmbs, Hmgb2, Hmox1, Hnrnpf, Hspa8, Hspe1, Iars1, Ifrd2, Incenp, Inpp5f, Isca1, Jagn1, Kel, Kgd4, Kifc1, Klhl42, Pnp, Lamp1, Larp4b, Lars1, Lbr, Lgals3,
Lgals3bp, LOC120101643, LOC120102456, LOC685883, Lypla2, Maf1, Marchf6, Mdc1, Mfn2, Mgat3, Mgst1, Micos10, Minpp1, Mknk1, Mkrn1, Mmp2, Mob2, Mpp1, Mpst, Mrfap1, Mrpl14, Mrpl53, Mrps12, Mrps5, Mrto4,
Mtch2, Mthfd2, Mvk, Mybl2, Mylk2, Nap1l1, Nbn, Ncapd2, Ncaph2, Ndufb8, Ndufs7, Nedd4l, Nfe2l2, Nipsnap3a, Nlgn2, Nmnat3, Npc2, Npm1, Nptxr, Npy, Nup155, Nup210, Nup93, Nxt1, Orc6,
Oser1, Pabir1, Papss1, Paxip1, Pcbp1, Pck2, Pcna, Pgap6, Phb2, Pip5k1b, Pole4, Polr2f, Popdc2, Ppif, Ppp1cb, Ppp1r13b, Ppp1r9b, Prc1, Prdx2, Prg2, Prkar2a, Prps1, Prr14, Psmb7, Psmc1,
Psmd5, Psmd9, Ptdss1, Ptpa, Ptpn11, Rab8b, Rack1, Ralbp1, Ran, Rbm3, Rec114, Resf1, Rfx1, RGD1563521, Rheb, Rmdn3, Rmnd5a, Rnasel, Rnf10, Rpl23, Rpl6, Rps19, Rraga, Sars1, Scn4a,
Sdcbp, Sec22b, Selenbp1, Selenof, Selenop, Sertad2, Sf3b3, Shmt2, Slc20a1, Slc39a8, Slc3a2, Slc40a1, Slc66a2, Slc7a1, Smox, Snx3, Srd5a3, Ssbp3, St3gal5, Stmp1, Svip, Tacr1, Tarbp2, Tcp1, Tfdp1,
Tfrc, Tk1, Tle5, Tln1, Tmem14c, Tmem256, Tomm22, Tprg1l, Tram1, Triobp, Trip13, Trir, Tuba1b, Tubb4b, Tubb5, Txn1, Tyrobp, Ube2l6, Ubr7, Ubxn6, Ucp2, Urah, Urod, Usp1, Usp5,
Usp7, Vcam1, Vdac2, Vim, Wapl, Wbp2, Wdr13, Ypel4, Zfand6, Zfp422, Zfyve21, Zmat2, Zranb2

Down-regulated or lower (312):
Bnip3l, Hdac1, Itpa, Pecr, Acp5, Foxa3, Polr2g, Rab4b, Hmga2, LOC366772, Col1a1, Sdf2l1, Notch2, Prpsap2, Macroh2a1, Snw1, Mif, Prr13, Arpc1b, Numa1, Stk10, Thada, Tes, Pnrc1, Clta,
Fmnl3, Rps8, Stmn1, Rpl39, Sod1, U2surp-ps1, Ezr, Map4k3, Ip6k1, Cd74, Txnip, Kmt5c, Cndp1, Selenow, Bst1, Psma4, Laptm5, Atp5f1c, Eps8, Chst12, Ceacam1, Babam1, Pgls, Septin1, Nop53,
Hmgn3, Blzf1, Rps10, Lsm12, Qki, Ebf1, Psmb3, Dpp4, S100a4, Tmcc2, Lamtor2, Nudt16l1, Nfe2, Ybx1, Nme1, Pkib, Mbd3, Emc6, Psme4, Gpsm3, Mat2b, Cox7a2l, Cdv3l1, Aif1, H2az2,
Cbfb, Rpl32, Rab27a, Eef1b2, Baz1b, Rnaset2, Srgn, Msl2, Gmfg, Fcnb, Tmem50a, Cnp, Gdi2, Msrb1, Cfl1, Acly, Smarcc1, Tpt1, Pik3cd, Mpnd, Prph, Fem1b, Pitpnm1, Calm3, Glcci1,
Coxfa4l3, S100a9, Anapc5, Unc93b1, Lig4, Mrpl18, Arf4, Lcn2, Aaas, Arhgap45, Capg, Cotl1, Akap12, Uba2, Sert1, Akr1a1, Ypel3, Hopx, Stk38, Cmtm7, Chd3, Mgat1, Tmem263, Os9, Cnn2,
Mvd, Xpo7, Tnip1, Bloc1s2, Etnk1, Atp6v1c1, Rps15, Septin9, LOC682398, Blk, Itgb1bp1, Dnpep, LOC685548, Card19, Ndufa3, Arhgdib, Chordc1, Pdia3, Ralgps2, Fam111a, Cdip1, Nkg7, Vsir, Nek7, Arrb2,
Eif3h, Stt3b, Tagln2, Fbl, Xpo4, Syk, Erp29, Myadm, Kcnn4, Dalrd3, Tbca, Jchain, Hypk, Ubqln4, Lrg1, Cxxc5, Mmp9, Ap1s2, Adss2, Lmo4, Ldha, Ptpn6, Phf2, Cd53, Rps6,
Sae1, Gnb1, Nnt, Arl5c, Raly, Dstn, Sf3b2, Rps11, Plbd1, Rpl10, Top1, Ybx3, Arl4a, Smpd1, Rhog, Itprid2, Stat2, Ggh, Rfc1, Ldhal1, Hspa5, Fbxo9, Hnrnpm, Kansl2, Khk,
Flna, Ptpn18, Usp3, Calm2, Smad5, Wtap, Ap2m1, Atp6ap2, Tmed9, Psme1, Ywhag, Sptbn1, Rnls, Rps17, RT1-DMb, Lcp1, Cd37, Cox17, Plac8, Ostf1, Taldo1, Rpia, Rnps1, Ubl3, Smim14,
Selenoh, Wdr1, Lig1, Msl3, RGD1561181, Itm2c, Igfbp5, Ddx39a, Ptp4a3, Tpcn1, Use1, Casp2, Acyp1, Dus1l, Pgam1, Spcs3, Rnpep, Atp5mc2, Zfp36l1, Pglyrp1, Dek, Limd2, Rassf5, Rb1, Ddx54,
Mag, Mmp14, Btf3, Pts, Nid2, LOC690109, Sparc, Cnot8, Git2, Bach1, Map2k1, Prcc, Rasa3, Trnt1, Dennd4b, Cdc50a, Il16, Mesd, Adprs, Sit1, Eif2s1, Il2rg, Rps20, B3GNT1, Cxcl12,
Cr1l, Atp6v1a, Son, Eif4a1, Prkd3, Adra1b, Asb8, Rpl21, Ibsp, Prelid1, Pcolce, Anxa1, Uqcrh, Rab6a, Rpsa, Nme2, Rps3a, Fam120a, Sub1, Lsp1, Grk2, Slc6a18, Arap1, Puf60, Eef2,
Hp, Nsa2, Cstb, Lyz2, Eri1, Acta2, Tmpo, Tnc, Ppp1ca, Lsm14a, Osbpl9, Snrpb
